benzylpenicillin-4501
Homo sapiens, Harmonizome dataset CMAP Signatures of Differentially Expressed Genes for Small Molecules

Set type: small molecule perturbation
Association: gene-small molecule associations by differential expression of gene following small molecule perturbation
Measurement: gene expression by microarray

Increased expression (99):
PKNOX2, ZSCAN32, TTN, TNS1, PPIL2, HERC3, BATF3, EPHA4, FCGR2C, SLC2A5, ARSD, PAPPA2, RAB3GAP2, ECE1, NCALD, KITLG, GZMK, RAB6A, SRRT, CARF, LY9, KCTD14, COBLL1, FOLH1, KCNAB1,
CNOT9, C1QTNF3, BMP10, GADD45B, DIO2, TP53TG5, IKZF1, SLC39A9, FAM234B, TBX5, COPG2IT1, RAPGEF5, DCTN1, CA5B, TBR1, PAOX, KCNN1, TRPM3, CNR2, KRTAP1-1, MAN2A2, ATP2A3, HTR4, MMP3, AMPD3,
ZNF219, ATP6V0A2, SFI1, SLC2A9, COL16A1, ZBED4, BLTP3B, COX6A2, ERC1, CALHM2, KLHL4, FHIT, ATF7IP, RECQL5, DLX4, GPATCH4, AP4E1, MIER2, RHO, TONSL, VPS13A, MYOZ1, MORC1, SEMA4A, CSHL1,
PSG7, PCSK6, TCP10L3, SPRR1A, ZNF268, SOCS1, RANBP3, PTPRN2, VAV2, GLE1, DSTYK, ECM2, ADCY1, CSF1, LILRB2, PAK1, MR1, CYP2A6, TNFSF4, ICOSLG, GGT1, H2AC15, KIR2DL3, GAP43

Decreased expression (95):
AMT, ARMCX4, AURKC, AXIN1, B3GNT4, BBC3, CACNA2D2, CCL27, CCNO, CD101, CD82, CEBPA, CEP170B, CHRNA10, CIDEC, CISH, CLN6, COBL, CORT, CSF1R, DEAF1, EFNB1, EGF, FAM53B, FCGR2A,
FGF23, FIRRM, GEMIN8, GSTCD, GUCY1B2, H3C3, H4C5, HROB, HSD17B14, IMPACT, INPPL1, JUNB, KCTD7, LIMD2, LOC100287590, LRP3, LTC4S, LY86, LYL1, LYRM9, LZTR1, MLC1, MN1, MOCS3, MOXD1,
MRPL44, MYO1F, NEAT1, NPIPB15, NT5M, NTSR1, PCDHA9, PICK1, PIM1, PLD3, PRR7, PRSS22, PUS1, RAC3, RPRM, SAA4, SLC12A8, SLC14A1, SLC4A2, SLC4A3, SLC68A1, SLC9A5, SMR3A, SMUG1, SNORA21,
SPRYD7, ST6GALNAC2, SUN2, TMEM132A, TRAPPC14, TRMT2A, TRPC4AP, TUBA3C, UNC119, USP5, VWA1, ZC3H12A, ZFHX3, ZNF222, ZNF253, ZNF282, ZNF667, ZNF668, ZNF747, ZNF862
